Set: CRCGN012_HEPG2_24H:A13
Species: Homo sapiens
Database: Harmonizome dataset Carcinogenome Chemical Perturbation Carcinogenicity Signatures
Description: 3-chloro-p-toluidine 40.4 um perturbation at 24 h in HEPG2 (Carcinogenome)
Set type: small molecule perturbation
Association: gene-small molecule perturbation associations by differential expression of gene following small molecule perturbation
Measurement: gene expression by L1000 assay

Increased expression (36):
- CHN1 (chimerin 1)
- ANO1 (anoctamin 1)
- C2CD2 (C2 calcium dependent domain containing 2)
- MYLK (myosin light chain kinase)
- STIMATE (STIM activating enhancer)
- NUDT9 (nudix hydrolase 9)
- CARMIL1 (capping protein regulator and myosin 1 linker 1)
- UBQLN2 (ubiquilin 2)
- LCN2 (lipocalin 2)
- CHMP6 (charged multivesicular body protein 6)
- MLLT11 (MLLT11 transcription factor 7 cofactor)
- CSK (C-terminal Src kinase)
- CCNA1 (cyclin A1)
- EPHB2 (EPH receptor B2)
- SNAP25 (synaptosome associated protein 25)
- CCL2 (C-C motif chemokine ligand 2)
- KCNK1 (potassium two pore domain channel subfamily K member 1)
- PRKCH (protein kinase C eta)
- WDTC1 (WD and tetratricopeptide repeats 1)
- VGLL4 (vestigial like family member 4)
- ICMT (isoprenylcysteine carboxyl methyltransferase)
- CREG1 (cellular repressor of E1A stimulated genes 1)
- JADE2 (jade family PHD finger 2)
- CYCS (cytochrome c, somatic)
- SMARCD2 (SWI/SNF related BAF chromatin remodeling complex subunit D2)
- PCNA (proliferating cell nuclear antigen)
- POLG2 (DNA polymerase gamma 2, accessory subunit)
- PPP2R5E (protein phosphatase 2 regulatory subunit B'epsilon)
- RGN (regucalcin)
- DDX42 (DEAD-box helicase 42)
- ABCB6 (ATP binding cassette subfamily B member 6 (LAN blood group))
- DHCR7 (7-dehydrocholesterol reductase)
- OSBPL9 (oxysterol binding protein like 9)
- KIF20A (kinesin family member 20A)
- BBS1 (Bardet-Biedl syndrome 1)
- ARID4B (AT-rich interaction domain 4B)

Decreased expression (28):
SLC35F2, CASP7, TSPAN4, MRPS2, DSG2, TRIB3, TARBP1, CCNB2, CCNB1, TSEN2, CD320, KRT8, CD58, SLC7A5, RAI14, IER3, MVP, BUB1B, USP6NL, TRAPPC6A, MYBL1, FOS, RRP12, MPC2, NUP155,
KRT18, TRAP1, UPP1
